BRD-K09635314_-666_MCF7_6.0_h_10.0_um
Homo sapiens, Harmonizome dataset LINCS L1000 CMAP Signatures of Differentially Expressed Genes for Small Molecules

Set type: small molecule perturbation
Association: gene-small molecule associations by differential expression of gene following small molecule perturbation
Measurement: gene expression by L1000 assay

Increased expression (17):
1060P11.3, APBB2, CAV2, ENPP2, EZR, HOPX, JCHAIN, KRT13, LSR, MEIS2, NXN, P3H2, PLCB3, PTN, RBPMS, SATB1, SFTPB

Decreased expression (16):
- PTPRO (protein tyrosine phosphatase receptor type O)
- LXN (latexin)
- SLC30A1 (solute carrier family 30 member 1)
- FLRT2 (fibronectin leucine rich transmembrane protein 2)
- CALB1 (calbindin 1)
- KCTD12 (potassium channel tetramerization domain containing 12)
- FZD10 (frizzled class receptor 10)
- MT1F (metallothionein 1F)
- GARS1 (glycyl-tRNA synthetase 1)
- INSIG1 (insulin induced gene 1)
- ANXA1 (annexin A1)
- LMO2 (LIM domain only 2)
- GDF15 (growth differentiation factor 15)
- ADD3 (adducin 3)
- ACTN1 (actinin alpha 1)
- EIF5B (eukaryotic translation initiation factor 5B)
